Organism: Homo sapiens
Source: Harmonizome dataset CMAP Signatures of Differentially Expressed Genes for Small Molecules
Set type: small molecule perturbation
Association: gene-small molecule associations by differential expression of gene following small molecule perturbation
Measurement: gene expression by microarray

Increased expression (100):
ABCD1 ADAM22 ADORA1 AKT3 ALDH1L1 ANKRD7 ASIC1 BCL6 BICDL1 BST2 BUD31 C1orf54 CAMKK2 CCR2 CD300A CDH8 CEACAM5 CEP135 CIDEB CLUL1 CNTN5 CPQ CRYGC CYP27A1 CYP7B1
DCBLD2 DNAAF1 DST DTNB FCGBP GLB1L GNA14 GPM6B GPR75 GSTA1 HOXB2 HPR IBTK ICOS IFI6 IFIT1 IGHM IGSF6 IL1RAPL2 KCNA5 KIF21B KLHL35 LLGL1 LONRF3 LRRFIP1
MAFF MAGEB4 MALL MAPK7 MED25 MLLT10 MNMIP1 MYOC MYT1 NAG18 NRF1 OAS1 PAX3 PBXIP1 PCLO PKD1L1-AS1 PLCH1 PLTP POM121L2 PRDM2 PRKCA PTGIS PTHLH RAB3GAP2 RAB40C
RALGAPA1 RASGRP2 RB1 RBFOX1 RBP4 RNASE4 RNF125 RUNX1 SCUBE3 SEZ6L SLC22A7 SLCO3A1 SPART SRSF7 TBC1D2 TBL2 TCP10L3 THOC5 TMPRSS4 TP63 TUBA3C VGLL3 WSB1 YY2 ZC3H7B

Decreased expression (98):
ABCB8, ACADSB, ADM, AKR1B1, ANKZF1, ARHGEF17, ARID3B, BGLAP, C19orf73, C1orf105, CABYR, CBX7, CCDC68, CCRL2, CDADC1, CDKN2AIP, CEL, CHRNB1, CHST10, CLDN1, CLGN, CLSTN2, CORO7, DGKE, DNMT3A,
DRD1, EFNA3, EGFL7, ERN2, FAM120C, FGL1, GBP2, GDAP1, GMEB1, GNG4, GPATCH2L, GTPBP2, H4C6, HOXC10, HYI, IQSEC2, KIAA0894, LINC03124, LOC390998, LZTS3, MAP3K8, MC1R, MCOLN3, MMRN2, MRPS18C,
MTCP1, MXD3, NCALD, NHEJ1, NNAT, NOCT, ONECUT1, OTUB2, OVGP1, PARD6B, PCDHB8, PCOTH, PER3, PGGT1B, PGR, PLA2G4C, PLEKHB1, PTPN14, RAB36, RAI2, RCN1, REM1, RLN2, RPA4, S100A2,
SAYSD1, SEC14L2, SERGEF, SKI, SLC12A6, SLC2A11, SMPD2, STAG3L4, TAOK1, TBX19, TBX3, TIGD6, TMC7, TMEM242, TRPM4, UBXN6, WARS2, YIF1B, ZBTB38, ZNF205, ZNF219, ZNF329, ZNF711

Gene set: metoclopramide-4750
